Organism: Mus musculus
Source: Enrichr library Microbe Perturbations from GEO
Set type: genes differentially expressed after infection
Resource: http://www.ncbi.nlm.nih.gov/geo/

Up-regulated or higher (375):
Zfas1, 1600029O15Rik, Arln, Atp5mj, Hpf1, 9930111J21Rik2, Sp140l1, A530040E14Rik, Actr3, Aldoa, Apobec1, Apobec3, Arfgef1, Arhgap26, Arhgef12, Arid5b, Atp5if1, Atp5mc2, Bank1, Baz1a, BC028528, BC094916, Bcl11a, Birc3, Birc5,
Blnk, Blzf1, Bmp2k, Brix1, Bst2, Sp140l2, Capg, Capza2, Casp4, Ccl5, Ccna2, Ccnk, Cct2, Cct5, Cd180, Cd19, Cd22, Cd24a, Cd274, Cd37, Cd38, Cd47, Cd53, Cd69, Cd72,
Cd74, Cd79a, Cd79b, Cd86, Chmp4b, Chsy1, Cks1b, Cltc, Cops6, Cox17, Cox7b, Cr2, Csde1, Ctsh, Ctso, Ctss, Cxcr4, Cybb, Cytip, D130062J21Rik, D17H6S56E-5, Daxx, Dazap2, Ddx1, Ddx60,
Dhx9, Dock10, Dpp4, Dtx3l, Dusp1, Ebf1, Eef1b2, Eif2ak2, Eif2s1, Eif2s2, Eif2s3x, Eif3m, Emg1, Eml4, Ero1b, Fam111a, Fcf1, Fcmr, Fcrl1, Fn1, Fos, Gapdh, Gars1, Gatad2b, Gbp11,
Gbp2, Gbp3, Gbp4, Gbp5, Gbp6, Gbp7, Gbp9, Gdap10, Gdi2, Ghitm, Gm10069, Gm10481, Gm10653, Gm12070, Gm12250, Gm13363, Ubb-ps, Gvin2, Gm5177, Gm5431, Gm5643, Hnrnpa1l2-ps2, Gm6682, Gvin-ps3, Gvin4,
Gpr171, Gpr18, Gramd2b, Gvin1, Gzma, H2-Aa, H2-Ab1, H2-DMa, H2-DMb2, H2-Eb1, H2-Oa, H2-Ob, H2-Q6, H2-T10, H2-T23, H2-T24, H3f3b, Hat1, Herc6, Hmgb2, Hmgn2, Hmgn5, Hnrnpa1, Hnrnpc, Hsbp1,
Ifi203, Ifi27l2a, Ifi30, Ifi35, Ifi47, Ifih1, Ifit1, Ifit2, Ifit3, Ifitm3, Ifngr1, Igha, Ighv1-72, Igkv1-117, Igkv6-23, Iigp1b, Ikzf3, Impdh2, Irf7, Irf8, Irgm1, Irgm2, Isg15, Isg20, Kdm5a,
Klf6, Kmo, Kpna2, Laptm4a, Ldha, Lgals8, Lmo2, Lsm8, Ly6c1, Ly6e, Ly6a, Ly86, Lyn, Lyz2, Mcm6, Mef2c, Mif, Mix23, Ifi211, Morf4l2, Mpeg1, Mrps18c, Mrto4, Ms4a1, Ms4a4b,
Ms4a4c, Mx2, Myo1e, Nampt, Nap1l1, Ndufb7, Ndufc2, Nedd8, Nmi, Nop56, Nop58, Oas2, Oasl2, Otud4, P2ry10, Parp14, Pax5, Pcbp2, Pfdn5, Pgk1, Phb2, Phf11a, Phf11c, Phf5a, Phip,
Pik3ap1, Plac8, Plaur, Plek, Plekho1, Plk1, Plk2, Pml, Pnp2, Pnpt1, Polr1d, Pou2af1, Ppa1, Ppig, Ppp1r2, Ppp3ca, Prdx1, Psma1, Psma2, Psma3, Psma5, Psma6, Psma7, Psmb6, Psmb7,
Psmb9, Psmc1, Psmc3, Psmc5, Psmd1, Psme1, Psme2, Ifi213, Ifi209, Rab8a, Ralgps2, Ran, Ranbp1, Rasgef1b, Rasgrp3, Rbm3, Rel, Retnla, Rgs2, Rigi, Rnf213, Rnf7, Rpf2, Rpl10, Rpl11,
Rpl13, Rpl23, Rpl4, Rpl6, Rpl7a, Rps10, Rps2, Rps26, Rps5, Rrn3, Rsad2, Rtp4, S100a4, S100a6, S100a9, Saa3, Samd9l, Samhd1, Sar1a, Sars1, Scd1, Sec61g, Sem1, Serinc3, Serp1,
Serpinb1a, Sesn1, Setdb2, Sik1, Sla, Slc25a3, Slc25a5, Slfn8, Smchd1, Smim7, Snora44, Snrpd1, Snrpd2, Snu13, Snx2, Snx5, Sp100, Sp110, Sp140, Srgn, Srsf3, Stard7, Stat1, Stat2, Stat3,
Stk17b, Stk38l, Stmn1, Stt3a, Sypl1, Taf10, Tap1, Tax1bp1, Tbca, Tcf4, Tcp1, Tgif1, Tgtp1, Tlr1, Tlr7, Tmem50a, Tmem50b, Tnfaip3, Tnfrsf13c, Tor3a, Tra2b, Trafd1, Trim25, Trim30a, Trim30d,
Trim34a, Trim56, Tuba1b, Tuba1c, Tug1, Tut4, Txn1, Tyrobp, Unc93b1, Usp18, Uvrag, Vbp1, Vcpip1, Vdac2, Wdr43, Wnk1, Xaf1, Xrn2, Ybx3, Ywhae, Zbp1, Zbtb10, Zcchc9, Zfp318, Zup1

Down-regulated or lower (225):
Srpk1 Fyn Bpgm Creb1 Lcp2 Klf7 Scarna17 Rn4.5s Arhgef1 Arhgap45 Tma7 Hnrnpf Cdkn1b Smarca2 Arhgap4 Wipf1 Srsf10 Pold3 Ppp1r12a Acp5 Fxyd5 Trav12-2 Serf2 Cd5 Lamtor2
Tecr Bcap31 Serinc4 Paip2b Arhgdib Stoml2 Fyb1 Selplg Cd27 Ifi27 Ociad1 Snord82 Vasp Cxcr6 Mgst2 H2aj Dapl1 Scnm1 Rsrc2 Rbm25 Art2b Ppic Rgs10 Atp6-ps Sh3kbp1
Trgv6 Arl1 Rab8b Vpreb1a Erdr1x Cotl1 Cnot3 Tesk1 Baz1b Gm10548 Tcf7 Hapstr1 Itk Rpl29 Ftl1 Rps14 Dnajc8 mt-Co2 Acbd3 Chordc1 Med11 Leprotl1 Pfn1 Pou3f1 Nono
Trdv2-2 Syf2 Trav14d-3-dv8 Rs5-8s1 Sdhaf1 Xcl1 Ctsw Dynlrb1 Lasp1 Lamtor3 Acyp1 Trav4d-4 Cers2 Phlda1 Pqbp1 Dgka Tspan32 Bex3 Snx14 Ncbp3 Cd3d Cops9 Snrnp70 Thy1 Myl6
Tuba1a Themis Ddit4 Golt1b Cd3e Nsmce2 Surf4 Ywhah Tmem230 Arl4c Dnaja1 Snord104 Gnai3 Gm15455 Emp3 Hbb-b1 Rela Chic2 BC005624 Prkacb Spop Ss18 Cd3g Lsp1 HPVC-PS
Hsph1 Ptms Rps17 Jak1 Cd2 Stk38 Itgb2 AB124611 Atp6v0c Pnn Rasal3 Ccndbp1 Chtf8 Atf7ip Gtf2a1 Chd4 Rbm38 Rn7sk Ppp1r14b Ube2h Sdhc Ccdc25 Fnbp1 Ldb1 Psg23
Fam50a Mir103-2 Pfdn2 Serbp1 Akap8 Rps28 Bnip3l Snapc5 Anapc11 S100a10 Wbp2nl Spred2 Hspa8 AY036118 Bcl11b Usf2 Snord55 Lck Btg2 Tmsb4x Smc4 Mir423 5730408K05Rik Rnf169 Lbh
Egr2 Znhit1 Lat Rtf1 Actb Lef1 Snrpd3 Dnajc3 Trav9d-3 Arhgap9 Arf3 Cd52 Snord3b4 Hba-a1 Nabp1 Tox Cd8a Arrb2 Vamp4 Chmp2a Qtrt1 Pak2 Cox20 Rap1a Gm8580
Ccr9 Tmem223 Trp53 Ahcyl2 Grap2 Mir207 Vps26b Rn18s Rpl5 Ccnd2 Fbxl14 Septin1 Kbtbd11 Chd3 Anp32a G930009F23Rik Hbb-bt Pura Ramac Cd8b1 Atp1b1 Sumo1 Hsd11b1 Acadm Rasgrp1

Gene list: influenza A_mouse_lymph node, 4 days post-infection_GSE57453_microbe:332
Study: GSE57453
